Silenced gene: PLEKHB1
Species: Homo sapiens
Database: CM4AI KOLF21J CRISPRi Gene Perturbation Atlas, Harmonizome

Up-regulated genes (228):
SCARA3 LAMP3 H2AC4 TG LRRC71 VSIR LIPF OR52E2 SMIM23 MESP1 PRICKLE4 IGIP SLC19A2 PTPA PHF2 CCN6 SOWAHA C10orf53 KLK11 CYP4F22 C1QL4 CTXND1 PGM5 CD8A VTCN1
ABRA DNAAF6 GABRA6 CD22 PPBP CTF1 HBG2 WDR64 IL21R SPACA9 PCDHGB5 CAMP MEF2B PLEKHG4 CATSPERG TAS2R41 JKAMP AMMECR1L LY6S SULT2A1 SERPINB2 KCNA1 SCN2B TRPV6 GSTM5
SPATA25 FOXD1 CXXC4 MTMR9 ASH2L CSNK1G3 OR2L2 ANKRD22 UGT1A7 PRM1 KCND3 PTPRH TRAPPC8 MSI2 CYP26A1 KLK5 ITPKA EGR2 TMEM191B B3GNT6 FAM81B CLDN9 CACNA2D3 KRTAP5-7 ANKRD34A
SCML4 GRIA2 GK3 APOB B3GNT4 EPC2 CALCB IMPG1 MAB21L2 PDE7A GDF9 AQP6 RIPPLY2 TTC32 RFX6 OR52K1 PCDHGA5 FBXO39 CHRFAM7A TEX13B ANK3 S100A5 SPI1 GSK3B ERICH6B
PRSS21 EFCAB9 FAM220A PTRH2 PGLYRP2 ANXA8 GPR176 IL5 SSMEM1 BPIFC FGF17 SKOR2 PAX7 SIGLEC7 C8orf48 IFI27L1 CRTAM OR14A16 GCKR MYO1G CIB4 OR6B1 MAP4K3 IRX1 SERPINB8
CDH6 ITGA8 MIA POMGNT2 PDZK1 CRYBB2 TRAM1L1 KIFC1 PCDHAC1 CFAP119 CDK13 CFAP54 GJB6 DRD5 SLIT1 OR52E8 KLHL10 LGALS12 NR1I3 IRAG2 SLC22A8 HCRTR2 C2CD5 EFCAB8 CDC20B
TGM5 GBP3 AIRE IDI2 C7orf33 GFRA3 DHH RPAP2 SLC4A1 DSC3 LHB TSBP1 CDO1 FLNA B4GALNT2 PROX2 WASHC4 SLC36A2 SRL NLRC3 ALPK2 OR52A1 CFAP99 LRRN4CL IFIT2
EEIG2 GAD1 SMPX GALNT5 RGS8 SLC12A3 ZNF503 CATSPER4 TFAP2D ARGFX TMEM178B SERINC4 OTOP3 INSRR TAS2R13 RAB3C SLC28A3 ARNT ACOT12 PCDHGA2 NPTN TM4SF1 PPP1R14D CGB7 MEOX1
CCL19 SPINK14 FZD4 IL10RB PCDHA13 HSPB9 NGB TMEM170A LYSMD1 OR2D2 FNDC9 DOK2 RPN1 TGM1 FGL2 GOLGA8N KLRF1 GLA CFP TPH1 RALGAPA1 FGF10 MYZAP APOH PPFIA2
FAM216B NKX6-3 CIMIP2C
